AD-12-YF12_0.01uM
Homo sapiens, Harmonizome dataset NIBR DRUG-seq U2OS MoA Box Gene Expression Profiles

Dose=0.01uM, Umbelliferone, Carbonic Anhydrase Type XII Inhibitors;Cyclooxygenase-2 Inhibitors;Carbonic Anhydrase Type IX Inhibitors;Antioxidants targeting CA9, CA12, PTGS2 (Novartis, 5281426)

Link: https://pubchem.ncbi.nlm.nih.gov/compound/5281426
Set type: drug perturbation
Association: gene-drug perturbation associations by differential expression of gene following drug perturbation
Measurement: gene expression by RNA-seq

Increased expression (31):
- RPL28 (ribosomal protein L28)
- PPDPF (pancreatic progenitor cell differentiation and proliferation factor)
- LGALS1 (galectin 1)
- RPSA (ribosomal protein SA)
- RNF181 (ring finger protein 181)
- RPS18 (ribosomal protein S18)
- RPLP2 (ribosomal protein lateral stalk subunit P2)
- COX4I1 (cytochrome c oxidase subunit 4I1)
- FAU (FAU ubiquitin like and ribosomal protein S30 fusion)
- NDUFB11 (NADH:ubiquinone oxidoreductase subunit B11)
- S100A9 (S100 calcium binding protein A9)
- PSMB3 (proteasome 20S subunit beta 3)
- GSTP1 (glutathione S-transferase pi 1)
- COX5B (cytochrome c oxidase subunit 5B)
- UQCR10 (ubiquinol-cytochrome c reductase, complex III subunit X)
- MYL12B (myosin light chain 12B)
- RPL35 (ribosomal protein L35)
- UBA52 (ubiquitin A-52 residue ribosomal protein fusion product 1)
- NUP85 (nucleoporin 85)
- SNRPD2 (small nuclear ribonucleoprotein D2 polypeptide)
- CDC20 (cell division cycle 20)
- NDUFA11 (NADH:ubiquinone oxidoreductase subunit A11)
- FAHD2B (fumarylacetoacetate hydrolase domain containing 2B)
- NNMT (nicotinamide N-methyltransferase)
- RPS5 (ribosomal protein S5)
- UQCC2 (ubiquinol-cytochrome c reductase complex assembly factor 2)
- POLR2L (RNA polymerase II, I and III subunit L)
- JPT1 (Jupiter microtubule associated homolog 1)
- MRPL24 (mitochondrial ribosomal protein L24)
- GNG5 (G protein subunit gamma 5)
- TUBB4B (tubulin beta 4B class IVb)

Decreased expression (10):
- NUP188 (nucleoporin 188)
- BHLHE40 (basic helix-loop-helix family member e40)
- PHC1 (polyhomeotic homolog 1)
- ACTN1 (actinin alpha 1)
- RAB7A (RAB7A, member RAS oncogene family)
- MCM7 (minichromosome maintenance complex component 7)
- TBC1D16 (TBC1 domain family member 16)
- SEMA4C (semaphorin 4C)
- CELF1 (CUGBP Elav-like family member 1)
- VPS72 (vacuolar protein sorting 72 homolog)
